# Essential genes in a BY4741 Saccharomyces cerevisiae strain in BY4741

Organism: Saccharomyces cerevisiae
Source: BioGRID ORCS
Library: S. cerevisiae CRISPRn library (Liu, 2022) (CRISPRn, knockout, Cas9)
Format: Pool, negative selection
Genes scored: 5630
Analysis: MaGeCK
Hit criterion: Score.1 (MaGeCK Score) < 0.1 AND Score.3 (FDR) < 0.05
Study: Wang Y (2022), PMID 35482054

sgRNAs were designed using the Saccharomyces_cerevisiae_S288c reference genome but experiments were performed in strains of interest in order to compare essentiality across strains.|Experiment performed in BY4741 strain

Hits (1299):
MED7, KGD4, GEA2, UTP18, YDR524C-B, EDE1, YDL022C-A, RFC3, NOP1, FIP1, SDH5, SCD5, ADO1, SYP1, HHO1, SDH4, BSC1, NUP42, PRY1, NBL1, MSS11, FMP25, CWP2, ICE2, RSM19,
TNA1, YDR239C, GLY1, NOP6, TPS1, RFT1, BUL1, PDI1, RPA34, TPS2, YNR071C, AGP2, OST5, HAP3, RPL19A, PET8, CDC3, COX19, ENT4, GSH1, RPS28B, YER039C-A, TFS1, SNT1, SWC5,
GTR1, STP22, DAL2, PAN1, GCD2, PCM1, CYC3, UBC9, ERB1, RTG1, CIS3, OPY2, GON7, RSC2, CKB2, YCL048W-A, ELP4, ATM1, NUT2, CUB1, NAM8, RNQ1, ATG15, YER010C, EMP47,
YBL044W, PAC10, SHP1, IES3, BRX1, PEF1, FUM1, AQY2, RGD1, ADY2, TMA23, GAP1, RIM1, PET20, YMR272W-B, YFR012W-A, YDL144C, LYS4, SYN8, GDH3, HSP150, HUA1, MRX15, FRM2, BOL3,
OSW7, MRPL28, RTS1, ATE1, VRP1, HXT8, CAB4, YPT1, MRPL13, MEI5, AIM3, PUB1, NFS1, CTI6, GCD1, AIM41, YIH1, ARG1, RPE1, SGF29, MIR1, BIM1, PST2, GAS2, RPS22B,
SIP5, DIB1, UBP10, APC1, TAF9, RSP5, MRS6, DOC1, SSZ1, MRS2, DDR2, ATP5, TCB1, SSL1, MIP1, EOS1, MAM1, CST26, YHR020W, HTA2, YIL055C, ARO2, EUG1, RPL34A, ASF2,
FSH3, SAH1, SEC24, RPS25A, TSC10, VMA2, HIS2, ERG20, AVO2, GSF2, DAN1, RAD5, PRE9, GEF1, NAG1, SPT3, GPI19, UMP1, KAE1, SLA2, BNA4, CTR86, CSG2, RHO3, RPC10,
GRE3, YSC84, FMP46, COQ10, SNQ2, LAS21, SIC1, NOP16, GID8, YIA6, CUP2, CIT3, DID4, RIB3, HOS3, CCR4, VPS3, DOS2, KAR1, RTC6, ZDS1, SCO1, PAP2, POL1, SPC110,
YPL113C, TMS1, MIC12, MPS1, IPT1, CAP2, RAT1, TAH1, MBF1, SOD1, RPG1, YDL129W, ADK1, TVP38, CDC16, SRP72, VPS30, LST8, SEC65, CDC26, PEX4, SNF4, BUD20, PFY1, PEA2,
LYS1, CWC21, AGP1, PMT1, FAP7, LRG1, AIM26, ACS1, VAC7, DUS3, GND1, FMP32, LSB3, GBP2, SPT7, IST2, YAK1, UBC4, SHU1, VTI1, MRPL37, SUP35, MDM1, SES1, CCA1,
YFR057W, PFD1, YFL051C, RRP9, YCK1, BSP1, PHO87, MRPL20, ATG1, ELP3, RRP17, YLR278C, YER152C, LOH1, MSN4, SSA4, ESS1, PAL1, RPR2, HAP2, SAM35, MNN5, MOG1, GUT2, RRP7,
RIB5, NMA2, RPS18B, STI1, CLC1, RGA2, KGD2, FPR1, ALK2, ERG10, BRE5, MSH6, HOP1, LSG1, SIM1, YIL067C, SEC23, TFG1, HEL1, PIL1, CHS6, BPL1, VPS4, AZF1, RPT5,
URA1, YKR041W, NOP15, STE50, PRC1, MRPS12, GAR1, AUR1, PET9, DED1, VPS29, MSK1, IMO32, ILT1, HMI1, PGC1, RRT12, YCR024C-B, INP53, OLA1, COX10, EBP2, MDM31, RBG2, ATP10,
IZH3, TAF8, GPI13, NRM1, RGD2, MRPL4, HVG1, VPS34, PRP43, PTP3, NPA3, MMT2, HAP5, URA7, TIS11, PAB1, SLX5, YGR079W, URA8, UBP5, CSA1, SUR1, UBP6, RPP1A, RPN11,
NUP57, BCS1, COR1, FSF1, GET2, RIB2, RFA2, IRC25, GDB1, ERV46, MYO2, EDC1, PET494, CHO1, CIK1, YBP2, PRY2, HPA3, PIF1, DIC1, SOM1, TSA1, CSC1, LRE1, YGR210C,
FAF1, RAD61, SDS24, TPD3, NUP116, UTP7, YOR283W, RTS3, ANB1, SAS4, NDD1, TRS33, IMP4, ARC15, PEP3, MSH2, IMG1, KHA1, RAD6, BXI1, GMC2, BRN1, CCL1, FLO9, WRS1,
BUR2, ARA1, VHS1, MRX20, PMI40, SKN7, RPO26, ARP5, PCA1, CWC25, VMA3, ATP15, NAT3, PDA1, DSN1, IGD1, ERP3, BDF1, DFR1, YHC1, HUT1, SOK2, MCM21, DCN1, LSM7,
MRC1, CDC33, ATP17, NET1, FUN30, RPB5, HSP12, YDL186W, ATP1, SAM37, ARG4, NOP58, ILV1, PCP1, RGI2, AHK1, PRE6, VBA2, BUD7, GVP36, EGO2, LHS1, WHI5, PHA2, OTU1,
CTF8, CCT5, PAM18, MTF2, SGE1, TAF10, ZRT1, SLT2, TGS1, HNT1, ERV2, QRI5, PAF1, OAF1, SCC4, YGR146C-A, RPC19, MET30, PHO91, ACO2, RPL36B, SIR2, LAT1, UTP25, MOB2,
MTQ2, WHI3, RPS14A, RPC40, PRE8, NUD1, ACP1, COA6, SRV2, TBS1, OSM1, RPL27B, ARP8, VPS27, VTC2, RPB8, CKS1, SNF5, VPS71, ITR1, VHT1, YHR033W, GIP2, YJL043W, PRE2,
GLN1, HEM3, EXO84, GIT1, MEO1, PUS2, PEP5, BIK1, MRX4, BUD8, YAP5, COX11, OXA1, FIS1, NIP1, SOD2, GSY2, RRG7, QNS1, YKR070W, OST2, CPR3, ROQ1, RPS3, UTR2,
CYC8, SML1, COA1, NOG1, ERG13, GAS3, THI74, MET18, YML018C, YRB2, IRC3, KCH1, ISC1, SMX3, GDH1, MMM1, YBL028C, UTP5, RAD17, SNA2, SWT1, ALE2, PET117, HFI1, QCR8,
SQT1, MRPL23, MGA1, TML25, NUP120, FRT2, BAP3, FMP30, MLP2, RAD54, AKL1, VHS2, PCL8, YLR179C, CET1, THI4, YLL056C, UTR5, QCR6, RAD51, IML2, COP1, TRR1, ZRG17, LCL1,
ENO1, RSM26, KRE9, ECM33, PRP22, SCO2, TAH18, YNR048W, CYS3, OPY1, BST1, GCD14, YER187W, LDH1, YOR376W-A, MPE1, GYP1, MST1, SRB2, ACA1, VLD1, PIB2, BNS1, YNR064C, DHR2,
TIM12, MMP1, FMN1, COT1, TIF4631, ISC10, RET2, VPH1, HRT1, TOM5, RPL22A, ISA1, HOM3, SEC11, MIM2, GIP3, TDA6, SNF7, RPO21, TRM8, PYC2, SNF12, DPB2, ARC1, GID12,
ERC1, YHI9, RRN6, CMK1, TAM41, AST2, TSR4, DPM1, RSC9, UBX2, RFS1, OM14, APC11, CYB2, GGA1, YLR030W, FPK1, MMS1, KIN2, MCH1, CRH1, SEN1, VPS36, ASP1, PAR32,
MRP17, PTK2, NCS6, RPL31B, ORM2, DPH5, SLD7, YPT35, MHP1, ADE12, POP3, SMM1, MRP1, PDC5, NUP170, CCT2, HER1, OCA4, FAA3, SDH8, ARC40, ISU2, LEO1, UTP11, VMS1,
RAM2, KRE5, SLM3, FCF2, TMA20, HSE1, RPS0A, THP1, SLN1, CRP1, TAF14, CNB1, YBR219C, CCT8, CYC2, YRA2, RPL5, SPT16, HRB1, SHE9, VTA1, FMT1, ARE1, EXG1, RPS21B,
PRS4, RPS21A, PMU1, YPL108W, VAM7, EFM6, CDC73, HMO1, SDP1, EGD2, YMR1, APE4, MED4, SOL3, TUB4, TPO3, EEB1, DAM1, YMR262W, SLM5, ESF1, AVT5, GAL2, MOT3, URA4,
PUT1, MRE11, HO, SSS1, PMR1, SYO1, RPS13, MSB2, CHC1, YIG1, EHD3, LLP1, SDO1, TOM71, TAF1, RPL42A, RTG3, LDB7, CCW12, PIM1, SHR5, GCR1, MRN1, COQ5, NUP1,
MLO127, SPO75, BUD9, HEF3, DCS1, TFC3, YJL213W, NUP49, BIR1, YGR266W, YAT1, CAT8, MGM101, FUS3, YMR317W, CCM1, STB5, SBE22, SPA2, RPB11, DBP8, DAD3, MIN9, QDR3, MRPL51,
SWF1, GPI17, PTK1, RSN1, CAR2, RPS11B, RSM7, MSN1, RSC3, FHL1, GOR1, YNL046W, XBP1, YJL047C-A, APQ12, SPS19, RIB1, ANS1, ERG3, YND1, ATP11, MLF3, MMF1, APL6, VMA11,
RPS9B, BUD4, AQY3, ARP2, BAP2, PEP1, MTC3, NSG2, CWC24, SUT1, MDM20, MED8, OPI1, RIM2, SAC6, RPL21A, COX9, GIC1, VAM3, YLR345W, SRO9, RPL12A, PRX1, RNR3, ADR1,
ESBP6, PRP3, YIP4, BUD25, OTU2, NEW1, MTL1, MRP20, PET123, SWD3, PUS6, NNR1, THI21, YNL018C, TUB3, KRE2, PGS1, YLR152C, ADE13, TRK2, GCS1, NOP53, RDI1, MRM1, CWC27,
SND2, YNL042W-B, CEM1, SPG5, LYS5, COX20, ARP10, TUF1, ALG6, OMA1, YRR1, TFB5, EFM4, TFA1, SYC1, ATC1, NAM9, SAR1, COX12, PMA2, ROM2, SKA1, PBP1, PRP18, ALR2,
RPS2, JIP5, FOL2, RMD5, ELM1, SPC105, SEC22, CCP1, LAM6, BCL1, RRT6, CTR9, EMG1, PHO84, LOA1, LTP1, PRT1, BNR1, PSY3, JEM1, MGE1, YNG2, SEC31, SWD2, MSS51,
TDH2, MTC2, RAP1, RPP2A, PPZ2, PBI2, ELO2, TIF4632, PDR1, TKL1, APN2, RAV1, HYR1, POP2, CSR2, PRE1, POP1, VMA5, GAL7, LEE1, CHS1, RTC2, CWH41, YNL034W, ATG31,
MMS22, YPL077C, SUB2, PUF6, GCD10, NUP159, COA3, RRB1, VTS1, SCT1, COQ1, ASN1, SCS3, PNS1, THI3, FMP40, PAC11, BOL2, CPR4, SDT1, LAA1, AHC1, PIN4, TOM6, PLN1,
INO80, YRB30, MDH2, COQ21, SPT8, SSM4, DAD4, OKP1, EAF5, MRP7, UBP16, RTG2, TOP3, NRD1, RPB10, HUB1, BET1, AMK1, GAS4, PEP4, ARD1, QCR2, MPA43, BNA6, MMR1,
RAS2, SPO73, RSO55, ATP16, HSL1, LDS2, NHA1, RIB7, SAM2, MGS1, ECM31, RDS3, SNM1, RRP45, DIG1, SNF1, SUA7, SEC8, GUF1, CBS1, MUP3, RPL2B, RMD9, APJ1, PRE7,
FYV7, BCK1, YEL067C, LMO1, RDS2, YAH1, HMX1, SRS2, VPS54, RVS167, YIR016W, YPR148C, SED5, SPR3, NOP14, CUE2, DSL1, SCW10, CLN3, TAE1, YFR006W, AAN1, COX23, MMT1, HPF1,
NKP2, VMA8, ADE17, GPT2, DPL1, SAP1, RPN2, VPS53, PDS1, MAC1, RPS19B, SLD3, SAS10, PAH1, MIC10, KXD1, KIC1, ELF1, NCE103, ALG13, VPS28, LSM3, YGR018C, AAC1, ALE1,
MAY24, IRC4, SHM1, MRP13, EFB1, DAL1, UPS2, TPM1, DCV1, ACS2, SPC29, NOC2, PHO86, LRP1, CQD1, GTR2, PTM1, GDT1, VPS51, APC5, REG2, HEH2, JNM1, HER2, VAC17,
MPP10, KTI11, URA6, CFT1, CDC23, SCM3, CBT1, BOI1, HXT10, FRD1, PHO81, YER158C, BBC1, RAD24, BIO4, MRPL10, YHL026C, BAR1, MRPL19, PEX31, PFA3, AXL2, MED11, ELG1, RPL43B,
GPI11, YDL241W, RNT1, IES6, GRX2, MIC60, YNG1, IMP3, GRC3, PDH1, HNM1, HSP42, FUN19, GLK1, GPI14, KRS1, ERG8, GPP1, DDE1, NTF2, YJR115W, HPC2, PNT1, ERV15, MTC5,
SAN1, INP1, ADE1, HSP30, YCK2, RPS19A, SNP1, RPS22A, YPR084W, SDH3, PRS5, RSC6, COQ4, LIP2, SFK1, CCH1, YER034W, RPS24A, PTH1, IES2, TRZ1, ATP19, GET3, SNU56, SWH1,
YLR012C, CBR1, SQS1, CSE1, PAU5, GFD1, AIM10, YEH2, SOF1, TIM9, MET22, FMP49, APT2, SHO1, YBR225W, SGM1, HIR1, STB1, MGL2, ACT1, CCE1, FLO8, ERT1, MOT1, TVS1,
RGP1, AIM24, BOL1, VPR1, FCP1, ATG20, SEC63, COX14, DAS1, CPT1, RPL39, LGE1, MLC1, TDA5, KRE29, ECO1, PAA1, ORT1, GLE2, ACL4, MTM1, DGR1, MYO3, NTC20, MSC1,
CDC24, TFC4, TYW3, CDC42, TMA7, AQY1, CST6, PPQ1, BCY1, SAP155, AHA1, MCM4, CBP3, TPM2, GUA1, SPT10, SFG1, MSC7, TRM2, SLX1, DAK1, ARG81, RPL29, REC107, ARP7,
URA5, YIR018C-A, CIP1, RPC53, SUN4, KAP104, RAD9, MIP6, AMD1, SLC1, MRX14, NIF3, SLU7, PET122, YDR061W, ATO2, POA1, ALG1, UBP7, ERG25, ADY4, RRT15, YHR078W, ISU1, SBH2,
PRO2, YME1, BSC6, PMS1, ULA1, MIC27, FUS1, ELC1, AAD4, SKI2, UBA1, ALG12, PWP2, XKS1, RTR1, MET3, SHY1, SPR28, NSR1, YCR043C, DPP1, YPL229W, SGO1, HEM13, VPS16,
PHO4, SPC98, COX7, EGO4, ENT1, LEU3, SVS1, FTR1, VHR1, YKE2, REE1, TGL3, PEP7, PRP21, KIN3, GUP1, CSE2, YCL001W-A, SEC1, CPR5, QCR7, ARN2, NCA3, ARH1

Cells: BY4741 (Saccharomyces cerevisiae)
Setup: Timecourse, 5 Days
Phenotype: cell proliferation
